Set: CPC006 VCAP 24H-trifluoperazine dihydrochloride-10.0
Species: Homo sapiens
Database: Enrichr library LINCS L1000 Chem Pert
Set type: genes differentially expressed after treatment with a drug or compound
Resource: https://clue.io/

Up-regulated or higher (62):
CBFA2T2, DSG2, VIPAS39, CASP6, TMEM106C, CLTA, EPB41L2, OTOF, ASPH, BATF, DDX3X, DLGAP4, NAXD, BUB1, GTF2E2, GMNN, PPP1R17, PSMB10, AMZ2, CHRDL1, SASH3, SPR, ITGBL1, CRISP1, CDK2,
CRB1, BNIP3, ZWILCH, CACYBP, ETF1, RASGRF1, BLTP1, CCDC144A, KANSL1L, HSPA1A, CACNA1D, CIZ1, ADH5, CDC45, CEP164, ETS2, CDC14B, ARHGAP28, CFAP45, NOL3, DLGAP1, ARHGEF7, AKR1C3, EDA, EP400,
LOC100499177, CLPX, GGA2, CYP39A1, NOTCH1, APOE, CA12, AP2S1, ZWINT, CLCN7, EPRS1, ZXDB

Down-regulated or lower (44):
DUSP3, RFPL2, ZNF84, RPL18, FZD1, IFI44L, ATP2B1, ZYX, IFNA14, ZZEF1, DAXX, SLC29A1, PRAF2, TERF2IP, DDX49, APOE, ZRSR2, HNRNPH3, ZNHIT1, NPY, CMPK1, NALF2, ACOX1, PLSCR2, SSTR3,
RFX1, LYRM1, PLXNA1, SLC3A2, RGS5, EGFR, ZSCAN12, ZNF93, ZNRF4, ZPBP, POLR1HASP, BAD, CPNE3, ZNF862, ZNF839, ZSCAN16, DYNLL1, PKLR, ZP2
